CRCGN017_MCF10A.WT.HP_24H:K22
Homo sapiens, Harmonizome dataset Carcinogenome Chemical Perturbation Carcinogenicity Signatures

curcumin 101.1 um perturbation at 24 h in MCF10A.WT.HP (Carcinogenome)

Set type: small molecule perturbation
Association: gene-small molecule perturbation associations by differential expression of gene following small molecule perturbation
Measurement: gene expression by L1000 assay

Increased expression (1000):
GADD45B ID2 HMOX1 FOS COL11A1 GATA2 NUCB2 SNAP25 H2BC12 MYL9 HSPA1A MYLK RALA H2AC7 PRKCQ H2BC9 RGS2 WIF1 HSPA1B PPARG EGR1 H2BC4 FGFR4 CXCL2 NUP93
H2BC3 ID3 SNAI1 SUGCT CD5 HSPA6 APBB2 AMBN IL1B DLX2 H1-3 GJD2 DNAJB1 ATF3 CCKAR UFD1 OLFML1 TGFB1I1 THBS1 CD83 PPDPF STIMATE PPM1E PSMD2 GARRE1
CLIP3 OR1D2 GPR21 CDH11 HTR1A GSTM2 SEMA7A FHL2 FST LALBA PRAMEF10 MAMLD1 JUN NOCT LCN1 CD40LG SLC9A3 KCNA1 WDR46 RFX3 H2BC5 GUCA1B POLR2E ADAMTS2 BAG3
DNAJA4 AIRE TRIB1 SMIM41 OMD SIX6 PARK7 SQOR FGF16 H2AC4 HBA1 OLFML3 DLL3 RGSL1 PRAMEF26 TESPA1 CNN2 PYHIN1 IER5 FGF23 PLSCR3 C5 ULBP1 GP9 PAX7
CRYBA4 SH2D2A PPP1R15A UCMA CADM1 CRYGA TOMM40 ERCC2 HPX RAB30 RSU1 TMEM143 HYI WWC2 HBB KIF26B AVEN ILKAP FOSB H2AC19 ADAMTS13 EFHD1 NR4A1 PTGIR CNTN1
NOSIP ZNF324B CAVIN1 CSN1S1 ZW10 VAMP5 LUZP4 EMX1 ITIH1 IL9 DRD5 LRRC15 PSENEN AQP2 APOL5 H2AC11 FUT1 GDAP1 EIF2B3 MTSS2 PSPN RUNX1 DNAH6 GRPR MEPE
H2BC14 IL2RA LRTM1 AIPL1 FSHR SSTR1 CHRM5 H1-2 TAS2R1 GNL1 ASCL3 ZNF711 SIGLEC6 SOX2 TM4SF5 RAB43 IFNA10 ADAM11 MSRA SERPING1 DUSP2 TPSD1 OR1G1 GEMIN7 MC5R
CNTNAP3B GFI1B DIPK2B NFKBIE SMYD3 VASP FRMD1 CORO1A GAL3ST4 H3C7 IBSP MMP24 NHLH1 RIPPLY3 RPS6KA6 GJB4 H1-1 H2BC11 DOK2 H2BC17 MIIP TRIM49D2 H4C15 CLDN14 NRP2
FGF1 TRPV5 PROP1 TMPRSS6 CDX1 PRMT7 HOXA3 PSG11 PSMC3 BARX1 TIMP2 HSPA8 DNAH3 NHERF4 ZNF460 SMARCB1 CLCNKB DGCR6L TAGLN3 P2RY4 SGCD CNTFR FAM76A H1-4 SSTR4
SCUBE2 OR12D2 CD3E LGALS9C CEP41 TUBA4B HTR1B COPZ2 CCL3L3 COL6A1 CCL1 TRMT61A IL26 C8B ADCYAP1R1 PCDH12 EFR3B OR2C1 ITIH3 IL12RB1 FCGR3B CASR LAPTM5 DNAI4 CIB2
CXCR4 HOXC5 ZNF154 PKDREJ DAO CSF2 HECTD3 EYA3 COL10A1 LYRM4 ALX3 ODAD2 IFNA7 GREM2 MC3R MYEF2 KCNMB3 C8G ICAM1 COL8A2 CHRNB3 IRF1 RFPL3 ASXL3 NXPH3
PLA2G2E GCGR NYX GJA9 APOA2 SEMA5A ARL4C MSX2 PCDHGA1 HSP90AB1 PCDHGA10 GFRA1 IFT56 PDE1B MPDU1 PTGER1 CRLF2 KCNA2 CACNA2D1 EMILIN2 PDGFRA TREM2 RTN2 NTAN1 SPMAP2
TRAPPC6A ADRM1 GPER1 RIPOR1 PRELP H1-5 THRB UCP1 ATIC GID4 CPZ NCR2 TUB TOE1 KIRREL1 FGF22 H3-4 PRKCE OR10H3 ADAMTS6 PROZ SDF2L1 GPR173 AEBP1 NUDC
GABRQ GPR50 TRMT9B IL13 TEX13A KCNJ10 FRMPD4 EPHA7 KRT83 PLA2G4C TEX28 H2BC21 IFNA21 MSR1 TACR3 CNTLN MRPL18 MASP1 NOS1AP FZD1 IL9R IFNW1 PACS1 ABCC9 NTSR2
OR10J1 RFX4 GPR32 ITIH2 AKIP1 TBCEL ARC EN1 ARHGEF38 AIFM2 H2BC15 F9 EIF3G WDR62 SPIN2A UBASH3A ICAM4 NEUROD2 CCNP APBA1 RNF126 LMX1B IL33R ECM2 LINC02854
AJAP1 IFNG ANP32D LSAMP CLXN AMELY KRT9 DEF8 ZBED2 SYT2 GPR176 TSPO2 ZSCAN2 NEUROD4 KRTAP5-3 MYH9 WNT2 GRM4 DPYSL3 PPP1R2C SCN11A DRC11 ACAN RRH EPYC
ZNG1A RANBP1 TAL1 CACNG2 OR7E24 ZNF549 OR3A1 SCN10A ALOXE3 AFF2 ACVRL1 P2RX2 INHBC CHRNA10 TCP10L KCNN1 ZNF440 RIC3 KCNJ5 MYO1D WRNIP1 OR7C2 SLC1A7 GFRA4 IL1RAPL2
PRAMEF13 OR2S2 COLEC10 PCDHGB5 PON1 PRKG1 SLC5A2 IL22 IFNA16 CTNNA3 GRIK3 TAS2R4 NFKBIB BEST2 SFRP4 MAPK12 SHISAL1 ART4 FFAR3 PDCD1LG2 CD6 DLX5 KMT2D SNAP29 SP4
PRRG3 SULF1 PURG ASCL1 AFM CCND3 EFCAB6 TAS2R13 NTF3 DOC2B POU6F2 RHEX TPSG1 MS4A12 PACC1 PRDM14 VWA7 PTPN21 CBFA2T3 ID1 GLRA2 TRIM46 PPP5C CIBAR1 FAM153A
CRB1 POU3F3 SLC49A3 PRDM11 PRODH2 CLDN17 GYPC PHKG2 CD80 BPHL STX2 GRIA4 TNFSF18 FGF5 AANAT IL4 NIPSNAP3B GUCY2F KCNH1 NTNG2 OMP ZIM2 SLC5A7 PHEX ITFG1
PCDHB1 CEBPE NEUROG3 ZNF835 GRIN2A DCC ACTL6B HAO1 KCNAB3 PBOV1 DGKE ADAT1 NHLH2 AKR7A3 XRCC1 ANGPTL2 ATRNL1 NANOS1 GPR12 SCN8A KLK14 CACNA1F SMAD9 CKB SPTLC3
OPRD1 SLC4A5 IL2 HPSE2 ZNF780B CYSLTR2 EXOC6B ORM2 POU3F2 RAMP2 SLC17A4 IKZF1 SGPP2 FCGR2A PCDHGA11 ZNF235 CABP5 TAS2R8 NPAP1 CAMK1D SFT2D2 DOT1L MZB1 TAS2R7 BTK
RCN3 ESM1 PDCL3 OR2W1 ADRA1D KCNA4 KRTAP2-3 DRAP1 TBX4 PTMS TRHR LRRK1 DCTN1 NR4A3 GNRH2 PCDHA6 FOXL2 NTN1 OR12D3 PLP2 BICC1 FAAP20 FKBP1B CLDN16 HTR1D
GHRH FILIP1L CEACAM21 TDO2 MYCN JHY DRG2 AP4E1 ARID5B ST8SIA2 GALR2 TERT ADAM21 OVOL3 CENPO ZNF343 PLG GHRHR TRPC3 GREB1L GRIK4 GOLGA6B CASS4 ATP1B4 BMP8B
RENBP COL19A1 LIM2 CRYBB1 CAB39L OR7C1 ZNF682 ATAD5 KNG1 THPO RASGRP3 NOX3 IL17F ADM2 JCAD KANK3 HOXC11 RALYL THSD4 BRSK2 MAP3K19 CXCL12 FN3K AVPR1B BTNL2
OR1D4 ELOA2 TEF HECW1 IL12B PTGER3 GPR85 PIK3R5 GHSR LOC124903372 PRR14L HTR3B OR2H1 CRMP1 PLA2G2F COL6A2 RBPJL HIC1 DAPK3 HCRT PTPN7 ZNF141 TAS2R3 CACNA1S GRM2
SLC5A4 ANGPT4 PAX4 CISH SARS1 F2RL2 NPBWR2 PCDHB8 ORM1 MRPS18A PITX3 RAB33A HTR4 B3GALT1 CRELD2 PCDHGA9 TEX15 SCRT1 SEC14L5 GPRC5D NCAPH2 ADH1A PCDHA9 SRD5A2 NGRN
DNMT3A CDSN CSF1 GALR3 LIN28A EPHB1 ICAM2 CHRM2 PADI2 ARHGAP33 NOL7 ETV3 ACTN3 COL8A1 CD86 CDC37 GPR75 TCP11L1 WNT1 CRHR2 P2RX4 GNG13 GPR63 ARRB2 MTNR1A
CPLANE2 SART1 RET KIAA1614 PMFBP1 NOVA2 ADAP2 SOX21 DRP2 BMP10 CDT1 MN1 ZNF208 IER2 NVL MLNR FGF18 KCNB2 EMILIN1 PKD2L1 AMBP PSG7 GPLD1 RAB3B GRK3
ZNF407 UGDH PDAP1 SLC16A8 FOXN1 FUT5 CFAP298 SGTA PRDM9 CA7 TPM1 CYTH2 ACOT11 KRT12 FSTL4 GRID2 GNB3 IFNA8 AARSD1 MMP17 TRPV2 KCNJ3 MGAM2 BAAT SLC12A3
KHDRBS2 PTGIS MED31 NTRK1 ATG10 FGF6 ONECUT1 NR5A2 EXD3 UFC1 CNGA1 PITPNM3 SPOCK3 NCR1 MOB3B SLC25A30 LPXN TMPRSS5 PLAC1 TRPC5 CD300C GTF2IRD2B RXFP3 CHRND ZNF471
SLC22A8 CYP7B1 GRM6 CHRNG GNB1L TRIM49B TEX14 ZKSCAN8 TP53I3 CALM3 JAM2 IL10RA KRT35 DDX19B C4A TOM1L2 GPR31 ZNF550 SOX18 MED25 IL3 ARR3 SLC24A4 FOXB1 ZNF280A
LFNG LHX3 NMBR CEACAM4 UBQLN2 WNT16 PVRIG ZNF287 GLRA3 OR7A17 ACKR5 NFASC FLT3LG JAK3 TOP3B MYBPH GNRHR NTN3 CFAP68 L1CAM PDE7B KCNE2 EIF5A2 PAX1 MTRF1L
LRCH1 FAM135A TAAR2 XCR1 CA5B BMP2K GCNT4 IL25 CCNK CAV1 PDGFB ESR2 DOK5 AMPD1 MOK SARS2 CIAO3 DRD2 CDC25A TEP1 FPR3 GLRA1 PRLH PDE6H NEUROG2
HCN4 EEF1AKMT4-ECE2 LOC124907012 STARD8 YBX1 HERPUD1 GRIN2B CSPP1 RFPL1 SLC26A1 ZNF675 SPINT4 CCDC33 OR1A1 OR7A10 CHRM4 FRMPD1 UNC13D KCNC4 OR1A2 SNAI2 RASL10A HHLA1 OSGEP OBSCN
KREMEN2 VAMP1 ZNF345 RAD51B DNAJC22 WIPF1 RRAGB GP6 PDE12 FOXC2 ERN1 NPY2R TRPC6 CSRP1 PRRX1 TXNL4B TREX2 NDOR1 HAND2 TIMM50 GLP2R CACFD1 BRME1 PEX5L HRH4
FBXL7 INHBA ALAS1 DOCK5 PDE6C KLHL25 DRD3 RHOG CHRNB4 PLGLB2 PRDM13 KLK10 RGS16 OPN1MW3 IFNA1 CNTN5 HCRTR1 UMOD TEDC2 AHSG DNAJB4 RHAG SMAD6 BID APOC2
SH2D3C PRH1-TAS2R14 MYH15 GNAT1 DPYSL4 SIM1 PPIL6 TRIM10 EIF2B2 SMIM29 PFKFB3 VN1R1 CIRBP CA5A STMN3 TLL1 MCHR1 PSMC5 BYSL SLC66A3 ATF7 GABRB2 GJA5 TTPA FCGR1A
EEF1A2 DLEC1 DKK3 AQP8 UTS2 HS3ST3B1 HRH3 SCN4A TLL2 CAPN9 ZMAT5 EIF2D ARSF CBX2 MYO3A HAPLN2 SYTL3 NUDT11 IL5 PRAMEF12 BMP2 VPS50 TCF7L1 GHR IFNA5
GRM8 IFNA2 OR2J2 ZP2 OR2B6 EXOC2 STMN2 PCDHA2 MYCT1 LGI2 MROH9 ANGPTL3 RBP3 ZIC3 NPHP1 PIGU KPLCE RHOD NT5E GMFG LTC4S NALF1 OR10C1 BCAN PPEF2

Decreased expression (634):
MSMO1 FASTKD5 LPGAT1 SACM1L HOXA5 TM9SF3 DCK NLRP4 KIF14 UFM1 TARBP1 TXLNA TEX10 NSDHL MYC ARID4B TOP2A B4GAT1 DDIT4 C2CD5 UBE3C CPNE3 CD58 ZNF189 UQCR10
LBR IARS2 SESN1 MLEC TATDN2 ATMIN FBXO34 CCNB2 CASC3 SUV39H1 APPL1 GOLPH3L KIF20A GDF15 MAP3K4 MIS12 LDHD PUM2 NISCH TIPARP CAB39 TASOR NFIL3 SCYL3 DSG2
SEMA4D MAT2A PIP4K2B TSKU ADO AKAP11 UBR7 CDK7 PRUNE1 MT2A PIK3R4 PCCB INSIG1 CEBPA IFNGR1 SCAF8 BLCAP ATG9A INTS3 RETREG3 UNC119B TMEM168 CCNA2 TMEM43 NRIP1
ALG6 MGA SLC25A46 ZFC3H1 TVP23B ZBTB35 WDR37 TMEM267 RMI1 KDM3B THAP12 VPS28 KAT7 NNT TBC1D3G TM9SF1 CANT1 TLCD3A YTHDF3 AREL1 SLC22A5 RPP38 OXSR1 RNF220 KIAA0232
MAPK6 METTL18 HMGCR EXD2 RPRD2 TFB2M GGNBP2 PCF11 ELOVL6 ZC3H4 HOXA10 FBXO3 SACS VPS4B IMPA1 MAK16 GOLT1B SYPL1 ARMCX5 ANKRD10 CHSY1 XPO1 DNAAF2 ZNF672 ABCF3
PUM1 UBE4A OXSM TSPAN14 ANKRD17 GTF2E1 RNMT CD44 NPR2 POLR2M GOLPH3 FMR1 ZNF451 TSC22D3 PRPS2 PPP1R8 ADRB2 PEX12 KCTD3 SETD1B AKAP10 ZNF185 NCK1 CAPN7 PRPF4
SUOX ZNF761 GTPBP8 SREBF1 TMEM187 BAZ2B SDR39U1 HNRNPH2 ARPP19 TIMM9 CSTF3 SMG8 TBP PCNA LEMD3 PRCP RBM14-RBM4 ADIPOR2 ZNHIT3 ZNF106 SLC35A5 QRICH1 MPZL1 HELZ TMX1
ZBED5 SPTLC1 FAT1 PIGF SLC33A1 CDC25B SLK SLC19A2 MRFAP1L1 MDN1 YTHDC1 MED23 PAXIP1 RANBP6 ATP13A3 JARID2 WDR3 MOAP1 BIRC2 UBA3 SLC25A2 PALB2 SHOC2 HEATR1 TRIM44
ACP6 HMGCS1 USP8 TMEM135 RYK MCM9 AP5M1 TASP1 RPA3 NPC2 TM2D3 SLC61A1 RHOT1 SPRY2 HLA-DRB4 PIGV TXNRD1 PHF2 MYO5C RPS6KC1 MSL2 ADAM10 C1GALT1C1 CNDP2 CWC25
BICD2 CAAP1 SUPT16H CLDND1 TP53 REV3L KBTBD4 CASP8AP2 ENTPD4 RBM15B ATP1B1 EFR3A WDR43 FRAT2 TAF7 S100PBP CST3 RSPH10B2 CEP76 AFG3L2 ISCA1 HMGXB4 TRAPPC8 ASXL2 TEFM
KRT14 TM2D1 UFL1 IFITM3 GPBP1L1 MARCHF7 INTS5 PCTP TBK1 NIPSNAP2 HLTF LYRM1 RAB5B G3BP1 ZC3H11B BCL2L2 PJA2 GAPVD1 ADNP BCL10 RXRA ELF2 R3HDM2 MED13 TDP1
GEMIN4 ANKRD49 PMS1 DBF4 AGPAT5 MEX3C MKRN2 TRMT61B PNISR FOXO4 FCER2 KLHL2 ZXDC NEK7 TMEM186 EXOSC4 MINDY1 MUL1 OTUD3 PYROXD1 ASPM SERPINB3 DEPDC1 VGLL4 RDH11
RLIG1 SLC35A1 KEAP1 PISD OXLD1 BOLA1 CLIP1 RACGAP1 NLRP2B IMPA2 SLC9A8 TNKS2 DLGAP5 MRPS30 EPHX3 HSD17B12 TRIM32 IFITM2 POMK UBP1 ACACA FBXL5 SYNE2 SPPL2A ALDH3A1
GANAB SDAD1 IBTK TSPYL1 BCL7B MPZL2 CLTC BRD3 BBS10 UNC50 LIN7C YTHDF2 FEM1B CUTC BTN3A2 NUP85 MORF4L2 ARL6IP5 CRK ASDURF ZNF443 METTL13 RNF34 USP33 SNUPN
ARGLU1 RIOX1 RBM7 SPOP KHDC4 SMARCC2 ZBTB24 SPTSSA SEH1L ARHGAP19 CKAP2 RBM23 DPM3 PRRC2B HS2ST1 SIX1 MAP1S EPS15 CDC23 FAM168B ASF1A GALNT12 SEC61A1 UBAP1 BTAF1
OSBPL8 SHQ1 GCLC RALGAPB TMEM115 NOL8 LOC124908558 TASOR2 PARP2 SLC22A3 NEK4 UAP1 AASDHPPT FAM222B NCOA6 RANBP2 CD164 ORAI3 DCUN1D1 BTBD3 ADAR IPCEF1 CCNC SLC25A36 SUCO
HOMER1 CDC50A TRAK2 CMTM6 PTPN3 TMOD3 DHRS11 PPP2R3C TTC19 GSTA4 WDR41 DNTTIP2 SORL1 ZBTB11 SP3 ACSL3 PSMB3 KMT5B ABRAXAS2 PPP4R1 DHX40 UGCG TSPAN6 NOTCH2 COMMD3-BMI1
ACSL1 TTI2 CKAP5 XPC DCPH1 FOXO3 CR2 SMCHD1 BAG5 LIPT1 SMARCD3 THTPA GIGYF2 LAMC1 GCA TLE1 POLE2 GNPAT IDH1 CRLF3 EGLN2 TNFRSF10B RSAD1 F8A2 FZD7
ATRN SLC41A3 POLR2B ZMYM4 ZNF318 MTDH IARS1 RBM47 ZNF292 MRTFB DOLK TSNAX EXOC1 EIF4EBP3 GLOD4 GNL3 DCP2 MTMR4 CEMIP2 SLC35H1 IFIT5 NACC2 GOLGA4 STUB1 IP6K2
VAPA DMXL1 ITGA7 TGFBR2 RABGEF1 TOMM20 ZNF12 SPCS3 MGST2 PPP2R2A ARFGAP2 NUP210 SNAPC1 HOMER2 MGP OSMR TINF2 PIK3R1 GMPR2 NAA35 EMID1 SELL SETD1A TMEM106B DPY19L4
JRKL CDC42EP4 SLC31A1 PNRC2 G3BP2 THAP1 RSBN1 EFNA4 HOXA10-HOXA9 TMEM41B LZTFL1 PHC2 IDI1 CLINT1 MEPCE CREG1 SEC23A SULT1E1 UBL4A WAPL PPP1R26 B4GALT5 DNMBP SLC25A44 PTCD3
SS18L2 CYTH1 GALNT2 SUSD6 CCDC47 EAPP FBXW2 YME1L1 ZZZ3 HDAC4 OXR1 IL13RA2 ATP2B1 TOP2B HSPA4L IRAK1 TACC2 MKKS BTBD1 LYPLA1 SIN3B CLOCK ARHGAP12 HYAL2 MAT2B
FAM131A INTS14 PANK3 TCERG1 SLC29A2 COG2 RAPGEFL1 LY6D ERLIN2 LIPG DAG1 WASHC4 CDPF1 NPTN EIF2AK2 SMIM10L1 FKTN FAM3A SERPINB4 PLAC8 SYNRG USP6NL RPH3AL TSPAN31 RNF4
PTER ADGRE5 INPP5F FASTKD3 LYSET PLAGL2 IGF2R SLC30A1 GMCL1 PDSS2 CGRRF1 COASY TMUB2 MAVS FAT2 ZNF783 ASAP1 MEN1 TSPAN3 MFAP3 PTBP3 GOLGA7 CIAPIN1 PSMD12 SETD5
ARHGEF3 TSTD2 CERS1 VMP1 DDX5 STXBP1 NKAPD1 MT1X TSPYL4 ASH2L MSL1 FAM111A TMEM165 VEZF1 RWDD2A WDR82 USP14 LARP4 NAT10 URGCP CRYBG1 CNOT7 PCBD1 TRIM68 AAR2
TMEM11 BST2 TMEM33 SRP54 VBP1 XPO6 BCAP31 KRABD4 ASCC3
